# Cell-essential genes in EFO-27

Organism: Homo sapiens
Source: BioGRID ORCS
Library: Avana (CRISPRn, knockout, Cas9)
Format: Pool, negative selection
Genes scored: 17670
Analysis: CERES
Hit criterion: Score.2 (FDR) < 0.05
Study: Meyers RM (2017), PMID 29083409

To identify gene hits at an FDR < 0.05, ORCS estimated FDRs for the CERES Avana dataset using customized gold-standard positive and negative sets of genes. The custom positive set included genes essential in at least 90% of cell lines in both the CERES Avana dataset (PMID:29083409) and the 10 lines included in Bertomeu et al. (PMID:29038160). The custom negative set included genes essential in zero cell lines from one of the two datasets and in <=10% of the other dataset.

Hits (2069):
SS18L2 POLR2L PSMB3 RAN KPNB1 RRM2 EEF2 RPS20 TBC1D3C SNRPD1 CDC123 AIRIM DDB1 PRPF19 CCT3 SF3A1 RUVBL1 RNGTT RPL23 SBDS RACK1 RPS11 DBR1 POLR1C BUB3
PSMA3 RPL4 SNRNP200 GINS2 FAU MASTL SMU1 UTP4 SPC24 TARS1 YRDC TXNL4A SNRPF KIF11 SRSF7 WDR82 EIF2S1 PSMA6 PPWD1 RRM1 FARSB WDR43 YARS2 LUC7L3 PSMD14
PAFAH1B1 ATP6V0C MMS22L SARS1 SNRPB POLR3A ESPL1 OSGEP NIP7 YARS1 POLR2I CDK1 RPL32 CDC16 WDR18 NCBP2 RPS29 AARS1 RPA1 WEE1 PHF5A CDCA8 DDX55 PUF60 CHAF1B
GUK1 MED30 DYNLRB1 ETF1 MYC ATP6V1F RBM22 POLE RPS16 VPS25 CIAO1 RPL9 TRMT112 NEDD8 PSMD7 RPL11 KARS1 DNAJC17 NEDD1 RNPC3 PFDN2 INTS11 DHX37 COPB1 UTP15
EIF3A CDC45 SNRPE RCC1 SOD1 PCNA ANKLE2 RPP21 POLR2J ATP6V1A RPS9 POP5 RPL31 HSPA9 ANAPC11 PSMA1 LSM2 RPS15A MARS2 MRPL21 RPL27 POLR2E DPAGT1 POLR3K PRPF6
CHD4 RUVBL2 EIF3G RPS6 DONSON NCAPG INTS9 LTO1 EIF4A1 POLD3 RBM8A SF3A2 CHMP6 GGPS1 PDRG1 DTYMK RPS25 LRR1 BRF2 VCP NIFK MTREX TIMM10 TAF1C BIRC5
MCM5 DHDDS ALDOA ATP6V1B2 TRNT1 DTL LONP1 SOD2 RPL37 CYC1 ADSL SRSF2 DDX49 TRIAP1 RFC3 TBC1D3H EIF1AD GEMIN5 TIMELESS PMPCA RPL18 SRP14 SNAPC5 PRPF8 CLTC
QARS1 POLR3H MAK16 PRC1 SF3B3 GINS1 CDC27 RPL12 COPS6 TOMM22 LSM7 NARS1 PRPF38A MTBP IK CAPZB CDC7 PLK1 MED8 SF3B4 SEPHS2 PSMA2 RPL14 TAF6 ZNHIT2
ALG11 PRELID1 RPAIN ATP1A1 BUD31 PRPF31 GPN2 CDC20 PDCD11 ARL2 RPL24 RABGGTB UBTF U2AF1 UTP20 PELP1 CHMP2A RPL18A ELOB PSMA7 U2AF2 POLR3B HINFP EIF2B2 CDC23
NUS1 SNRPA1 PSMB4 DYNC1I2 DDX41 GSPT1 DHX15 DHX8 RPLP2 HNRNPK TPX2 SRSF3 TOP2A RPL8 LYRM4 PSMD4 POLR2A COPS5 MIS18BP1 MED11 POLR2B FBL TBCB PABPN1 SRBD1
RPL19 SFPQ XAB2 RPL7 TCP1 DUT RPLP0 MCM2 NOP58 SDE2 MRPL57 YKT6 RPS13 NACA PPP1R8 HEATR1 ISCU PRMT1 GRB2 TRAPPC3 RAD21 PSMA5 RFC2 RABGGTA ZPR1
RRS1 PELO NUP93 PWP2 CNOT3 COPA KANSL3 ORC6 NSF UBR4 HDAC1 RPA3 CDK7 EIF3CL DDX56 HYOU1 PSMB6 MIS18A DDX54 NFS1 WDR75 FBXO5 MARS1 INTS3 TRAPPC1
TAMM41 SRP54 KRR1 SEC13 NOL10 SNRPD2 BUB1B CLNS1A TUBGCP2 CCT4 PMPCB ZBTB11 CRCP SNRNP25 USP5 PPP1R12A METTL16 XRCC6 TUBB CDC37 EARS2 RAE1 WARS1 UBL5 TFRC
CENPN NOP16 SUPT5H RPL10A SAE1 ALG2 NUDT21 SNAPC2 PAK1IP1 CWC22 EIF3B CIAO3 PGD SF3B2 TSR1 EXOSC8 NOP2 SRSF11 MTOR XPO1 RMP64 SNRPG MRPS23 MRPL10 POLR2C
RNMT SNRNP70 MRPS21 HDAC3 ACTL6A HNRNPC H3C15 EIF2B3 WDR12 IMP4 POLR1A RRP12 SF1 HAUS5 NMD3 ECT2 ATP6V0B IMP3 CPSF4 CLP1 SEC61A1 NOL9 ANAPC4 SAP30BP AURKB
BUD23 RPL3 TNPO3 FNTB RPAP1 AFG2B MRPL15 NELFB ZMAT2 COPB2 CCND1 HARS1 SBNO1 MVK TOMM40 FOXD4 POLR2D RPN1 MCM7 BYSL PSMC3 TTC27 CENPK LSM8 RPL7A
UBA2 RPL37A DMAP1 CDC5L DAD1 TRPM7 RCL1 CIAO2B EIF5 GTPBP4 EIF3I EXOSC4 RBM14 PSMD6 TONSL TARS2 CYCS PSMD13 RACGAP1 SF3A3 CTCF NVL SUPV3L1 CPSF2 RBBP5
ELP6 PCF11 NAA50 CTPS1 PDCD2 TRRAP WDR74 EIF3D SLC39A7 HSPE1 CHAF1A PSMC6 NAA15 RAD9A HAUS1 DYNC1H1 TICRR IARS2 RPS3 RPP40 TXN CKAP5 SNAPC1 PKM SUPT6H
BRIX1 EPRS1 NOP10 DCTN5 CDT1 RBM25 PSMB5 HNRNPH1 YJU2 CARS1 EFL1 ISY1 PSMG4 PCBP2 RPA2 SNAPC3 SSRP1 ARIH1 MPHOSPH10 LETM1 SEH1L ELL DNM2 RPL17 POLR2G
DHX33 EXOSC2 PSMB2 RPS12 DDX42 MSTO1 MAT2A PIK3C3 SF3B1 NOP9 INCENP USP36 PRPF38B GAPDH DDX10 TOP3A CENPA MCM4 UBE2L3 RIOK1 NUTF2 POLE2 PMF1 CENPW WBP11
RPS8 GINS3 THAP1 ACO2 IPO13 CPSF1 SPC25 COPS3 UBE2N EBNA1BP2 GTF2A2 CSNK2B ATP6V1G1 RPS18 NOL6 UBA5 NUP85 PSMA4 INTS6 DNAJC9 TARDBP PPA1 CNIH4 THOC7 GARS1
AP2S1 URB1 MRPL33 MTPAP RTCB CCT2 EIF4A3 PRMT5 RPS5 WDR55 RPS19 MMS19 PSMC5 CDC6 PSMD3 RPS28 AFG3L2 PHB2 SF3B5 HMGCS1 TUBGCP5 NDOR1 TRAPPC4 CHEK1 SNRPC
LSM3 RPS17 NAPA SNRNP35 SNF8 CDIPT CHERP ILF2 POLD1 UBE2M HNRNPU VPS41 MRPS11 DCLRE1B MRPS14 PPP1R10 POLR2K GTF2B GMPS RSL24D1 UTP3 TAF5 CFL1 UROD SNW1
WDR77 WDR7 AK6 GPN1 ELP3 MRPS6 CDK9 RPL5 CCT5 GPN3 PPIE PAM16 TSPYL5 OIP5 CIAPIN1 CACTIN PGS1 NDC80 PCBP1 SYS1 ABCF1 NOP56 INTS1 SYMPK SMC3
MDN1 GRPEL1 ARMC7 DDX18 RPL13 TANGO6 AQR EXOSC10 RPS24 ERH TAF7 GTF2E1 HNRNPM SEPSECS UQCRFS1 ATP2A2 RPS14 CSTF1 PRIM1 CCNA2 SSU72 GPS1 ABCE1 TINF2 RPP30
VHL SMC2 KIF23 MRPL55 VARS1 MRPL12 H2BC11 ELP5 RPP14 SNU13 KIN TBCA NUP205 AURKA SLU7 MAD2L2 HARS2 PKMYT1 NCBP1 NDUFAB1 MRPL49 SASS6 CPSF3 EIF3E KCMF1
AQP7 GTF3A CDC42 COPZ1 MRPS24 MRPL18 LARS2 CHMP4B PSMD1 TMED7 DPH3 DHPS CFAP298 MED6 NUF2 PHB1 NHLRC2 PPP4C RSL1D1 SMARCB1 RPTOR PFDN6 SHQ1 CRKL EXOSC5
LRPPRC NCAPG2 BANP BRD4 PRPF3 ANKRD20A2P DCTN6 UQCC2 EXOSC6 TLN1 POLRMT SACM1L TPI1 INTS4 SDHB ST20-MTHFS CRNKL1 RBBP4 FDXR CMPK1 POLR1B MCM6 WDR1 INTS5 PDAP1
RPS23 HSPD1 SRFBP1 WDR5 AARS2 ACTB ZNF207 IARS1 KRI1 PTCD3 PTPN23 MRPL34 NSA2 MFAP1 ZMAT5 ACTR6 VMA22 MED22 MRPL16 MRPL4 RPL26 RPL38 RPS2 POLR1E ATP5F1B
COPE UQCRH BMS1 NUP62 EFTUD2 SMN2 UPF1 ZNHIT3 HNRNPL PRORP COPS8 RPL15 LSM4 NOC4L MRPL27 PYROXD1 ATR ZNF830 NAE1 FCF1 MRTO4 RPS27A METTL14 MRPS16 RBMXL1
DNAJC8 TSEN54 TUT1 CHORDC1 NHP2 POLR1H PPAN TRAPPC8 USPL1 H3C13 CSE1L TUBG1 SNUPN SART3 SMC4 BANF1 SRSF1 UFM1 PRKRA ZNF217 PLA2G10 MNAT1 NUP133 JAZF1 NOC3L
GMPPB ECD PSMD2 RPL6 ZNG1B MRPS22 RPS15 DARS1 EIF4E ALG1 POLR3F NCOA4 SPOUT1 CENATAC RBM39 SAP18 COASY CTDP1 CTU2 SDHD NCAPD3 MLST8 AHCYL1 COPS4 NDUFS5
METTL3 UFD1 CDC40 PPP1R2 ANAPC2 FEN1 XRN2 RBM19 CCT6A BOP1 SMG1 NXF1 TBL3 PAXBP1 WDR3 HIRA SARS2 GEMIN6 MEPCE RFT1 RBM28 H2BC13 ALG14 WDHD1 CDCA5
MRPL53 NAT10 SRSF10 CHMP5 SLC35B1 TOPBP1 TRAPPC11 UBAP1 TAF2 PCID2 GNL2 EMC1 TEN1 GFM1 POLA2 EMC7 TFAM FIS1 ACTR2 MCM3AP PSTK TOE1 LSG1 KRABD5 TTI1
PRPF40A RAD51D TPR VARS2 COX7C GBF1 CINP MRPS5 CDAN1 SNRNP27 NRBP1 UQCRC2 CCT8 GTF3C6 RBM17 HYPK RPAP2 NCAPH VPS13D ELP1 SDHAF2 NOB1 IPO7 MED18 TTC4
TAF6L GNL3 NOP14 OR4F4 RRN3 POLR1F NCAPH2 AP2M1 NDUFB4 DDX21 UPF2 NMT1 MRPL17 NPLOC4 CCNB1 MAU2 SMNDC1 RARS2 MRPL43 FARS2 SNAP23 DDX23 TRAPPC5 VMA12 PABPC1
POLR2F GNB1L U2SURP PPP1R11 PSMD11 SLC7A6OS LAMTOR4 PREB NUP43 SUPT16H SRRM1 SGF29 CCAR1 CTNNBL1 AHCY RPS3A EIF3M HSCB PRELID3B SNIP1 DDX47 RBBP6 IPO11 HAUS6 DDX24
SPRTN CCNH GRWD1 URI1 FAM25G LSM6 ATP5F1D KIF18A PSMC1 VIRMA HAUS3 FMC1-LUC7L2 DARS2 FOSL1 KAT8 IFITM3 TBL1XR1 ANAPC1 RRP15 SMG5 STARD7 MCM3 SRRT RPL27A GINS4
TOMM20 POLR3C PAF1 CHMP7 AGAP6 DENR EIF3H SNRPD3 SLC7A5 THOC5 COPG1 NCAPD2 LCE1C EXOSC3 CSTF3 RPL23A ARID2 URM1 RIOK2 TELO2 SYF2 RPE RANGAP1 RPF2 NUDC
NUBP2 EEF1A1 MEN1 COX6C DNAAF10 DOHH SLC25A26 NUP160 COA7 MRPS12 STX5 DDOST SRP72 GLRX5 SRCAP THAP11 WDR70 KRTAP5-7 ZC3H18 MRPL2 SENP6 NLE1 NRF1 RPN2 RUMY2
AHCTF1 CEP43 EEFSEC MRPL32 RAD51 COG3 GTF2A1 MRPL14 MIOS CHCHD4 ILF3 RBM42 POTEG RAC1 EMC3 MRPL45 MED17 SLC25A3 TAF1B ARCN1 C19orf53 ZC3H8 CHCHD1 SEM1 CAP1
GET3 PNPT1 DNM1L TERF2 RPP38 SDHA MRPL38 PTPA ATP5F1E RPLP1 EIF2B5 EEF2KMT MRPL39 HAMP TMEM258 COQ4 CNN2 MVD ATP5PB SRP68 UQCRC1 PPP2R1A CUL2 NPAT MRPL37
TUBGCP4 NRDE2 MRPS35 ROMO1 RGPD6 TBCD YJU2B RPF1 RPS7 EIF6 KDM2A RPL34 POP1 RPL36AL NFYC MRPS18B TMA16 TTK MRPS28 MRPL35 MOCS3 ACTR8 MRPS7 STX18 ZNF574
POLD2 RPIA XPO5 EPN3 SKA3 LAMTOR2 INTS7 NDUFA2 ACTR1A DDX27 UBA52 ZNF492 NDUFB6 BORA PIK3R4 DIS3 DAP3 YBX1 VMP1 TRAIP MRPL9 LARS1 PPP6C CMTR1 CARS2
NAPG PSME1 KTI12 SETD1A NDUFB7 KAT5 NELFA RPSA PSMG3 NDUFS2 E4F1 DDX20 SEC61G TSEN2 VPS51 METTL17 ZNF559 TWNK FAM86B1 ISG20L2 POLR3E TBCC GALP ALG1L1P RPL36
LAMTOR3 LENG8 TAF8 SART1 TERF1 PLRG1 RRP7A ELP2 ICE1 SON PTCD1 TSEN34 EXOSC1 TYMS ANKRD49 TRMT5 WDR24 EIF2B4 LRRC37B MRPL3 BRCA2 EXOC1 CDK4 DHX16 SIN3A
CEP131 COX5B UQCC3 H2BC4 TFB2M ATP6V1H PFN1 CDK11A MRPS10 AASDHPPT ATP5MF ESF1 RBAK-RBAKDN NDUFA11 729574 COA6 RFC4 NDUFAF3 PES1 BCL2L1 ZCRB1 MRPL41 DNAJC11 RCC1L H2BC14
ATP5ME RTRAF TIMM9 PPP1R15B RPS19BP1 ILK FIP1L1 MCMBP CCNK EP400 NSMCE1 HAUS4 MED26 TGS1 FARSA OGDH COX15 MRPL46 IFITM2 NOS1AP GFER NBPF3 RBM4 DHFR KLC2
PMVK NDUFB2 RFC5 PPP1R7 PPARGC1B GTF2H1 OR1D2 TTI2 THG1L FNTA XRCC3 POP4 DNTTIP2 NUBP1 COG2 PRPF4 MRPS25 COQ7 GGTLC2 NUP155 MEX3A ANAPC5 DCTN2 MIPEP ERCC2
PSMC4 MFN2 UBA3 CNOT1 RPL41 TIMM29 GPX4 SDHC MRPL23 GTF2H2C SPCS2 TIMM44 AAMP MTG2 PPIL1 YEATS4 ARGLU1 NDUFA8 BCAR1 VPS33A ADAT2 HGS SF3B6 GTF2F2 PPIL4
DDX51 NPEPPS HMGN2 ERCC3 MRPL40 PPAT PPP2R3C KRT18 POLR2H CHMP1A PNKP CEBPZ LINC03124 MAD2L1 H2AX FDPS USF2 PSMD8 DNAJA3 POP7 PTPMT1 C1D PLK4 VPS35 POLG2
RMI1 COX5A ELAC2 RPL35 DPY19L2 GTF3C2 EIF5A CRIPTO ZNHIT6 GOLGA8K RPL28 CUL1 VPS28 CDK2 POT1 MRPL13 ATL2 ZNG1C UQCRB BCAS2 HSPE1-MOB4 METTL1 KRTAP4-2 EEF1B2 SNAPC4
MAGOH ELMO2 CDC73 WTAP UBE2I SFSWAP H2BC6 GOLGA6A TSG101 MRPS27 ZNF442 SERBP1 XRN1 HSPA14 CPSF6 EXOSC7 RNPS1 USP8 DCTN3 TADA3 MRPL28 NUCB1 NOL11 FAM32A MRPL47
TP53RK ANAPC13 MOG TMSB10 RNF4 OVOL2 RBBP8 MST1 MRPL24 NDUFS1 NUCLEOLIN SMC6 RAB7A TRIT1 IPO9 CCNL1 QRSL1 PSMC2 ADAR FTSJ3 NSMCE3 SUGP1 CENPT PGAM1 NDUFC2
METAP2 UTP23 RPL7L1 RABIF COPS2 NELFE ATP5F1C URB2 CENPP CREBBP ESS2 OPA1 ACTR10 UTP18 MRPL36 EIF3F SRP19 AMD1 PSMD12 GPI DR1 RPAP3 GTF3C1 CFLAR RRAGA
TPT1 NUP214 TADA1 ATG9A EEF1G USP10 NDUFB3 MYADM SPCS3 ORC3 PPP1CA NDUFB10 OR1J1 TIMM13 WARS2 UQCC1 NUP54 PET117 SKP2 MED4 PAICS HSPA5 SCFD1 PHF12 PPP2CA
NCKAP1 ANAPC15 FBLIM1 PDE12 TMEM184A HAUS8 NDUFAF8 PARS2 PDE4DIP DBF4 ACAD9 INTS15 THOC3 CHMP3 BDP1 USP39 PRODH ABT1 TUBGCP3 ISCA2 BCLAF1 CHTF8 TICAM2 POLG SURF6
UGP2 EWSR1 BAP1 NUP107 TKT SMG6 EXOC3 HMGCR FGF10 H2AC20 DHODH ATP6V1C1 SMARCE1 MYO1H TUBA1C OR11H1 BCS1L RNF14 TMX2 AATF YY1 PYM1 UQCR10 RNF40 NOTCH2NLA
TBCE ZNF468 CDC42SE1 AFG2A DDX11 EIF4G1 INTS2 ZFR HMGA1 PI4KA ZNF676 GTF2H4 EIF2B1 IDH3A YEATS2 TRMT10C GJA3 AKIRIN2 PSMB7 VRK1 DHX36 PC COX17 RELA SSBP1
TUBB8 KIF22 NDUFB9 PRR5-ARHGAP8 TPRKB TRAF2 BUB1 WDR26 TSFM STRAP HLA-C DDX59 RAB10 MRPL22 COQ2 EXOSC9 ADSS2 ALG8 MRPS18A MED7 TFIP11 NSUN4 LRRC37A3 MED28 ORC5
GCN1 XRCC5 EIF4B SKIC8 PPIL2 NDUFB8 RPS27 CYFIP1 UBR5 UTP11 SPDL1 TOP1 MAX MRPL30 MYBBP1A UTP25 NUP88 PRRC2A CD2BP2 FXN NPIPA1 NAA20 HMGB1 PTBP1 CSNK1A1
PSMB1 SRP9 SLC3A2 ETFB UQCRQ RPL17-C18orf32 NFYB MINDY1 PHAX NBEAL1 TFDP1 ANAPC10 BRF1 RRP1 SRPRB TXNL4B RPUSD4 NOP53 ALYREF HS6ST1 SSBP3 COX10 WNK1 UFL1 RFK
MRPL19 LSM5 RAD17 CCT7 DPH2 TMEM165 KLF5 CAMLG DIMT1 DHX9 SEC63 RICTOR RBM48 MED29 MRPS18C PEF1 DICER1 NDUFA5 RARS1 POLR3D NDUFS8 PWP1 KANSL2 NDUFA10 TMED2
MRGBP DPM2 ZNF407 NOL12 GRSF1 ZNF254 DCTN1 VPS18 BTF3L4 HNRNPR ATRIP NDUFV2 LTV1 WDR46 LTBP3 BARD1 RREB1 COQ5 DNLZ YAE1 CDRT15P3 CEP192 SYT15 GPR61 LINC03040
CLASRP ZSCAN20 GOSR2 POU5F1B VPS29 CCDC59 UFSP2 PPRC1 ATF4 SETDB1 MED9 DPH1 PGM3 PRPF39 UBXN4 YPEL5 EXOC5 C1QBP GTPBP10 RHEB TAF10 ARPC3 CENPC PFDN1 HOXD13
PDCD5 STN1 WDR83OS SINHCAF STIL CHLSN MRM2 ZNF816-ZNF321P ZFP90 CCNC ERAL1 METAP1 MRPS26 SNRNP40 SRSF6 FMO1 RTF2 MTERF4 TIPIN SPATA31A6 AGAP5 TMED8 BAK1 H2AZ1 MGAT1
ARRB1 NOL7 EGFR LIMS1 FOXL2 TTC1 MRPL20 NKAPD1 BCL9 NOM1 BRK1 RHOQ PNN THOC1 LIN52 LIAS KDM8 XRCC2 ORC1 ODR4 PDCD6 SLC2A1 JUN SLC4A7 CENPH
NBPF15 NOC2L CENPE DPPA2 SET SMC5 TUBGCP6 TTF2 STIMATE-MUSTN1 NUP98 ANLN PHKG1 DSN1 NUP153 UBQLN4 NAA25 KHSRP HUS1 EXOC4 ARID3A NOL8 RTF1 SKP1 ZFC3H1 ATP6V1E1
ACTG1 EXOC8 NUDCD3 BTBD9 NDUFAF1 SDHAF1 MRPS9 COL11A2 TEAD1 TIMM23 CCDC86 TCOF1 PPIA PSD4 OR2M3 AIP MED20 FDX2 PGM5 WBP1L MRPL48 HJURP TAF5L OSTC EIF1
EIF4G2 VPS72 ZCCHC9 H2BC18 RPS21 SOX10 HAPSTR1 RNF115 BCCIP SUMO2 TEX10 DDA1 GLMN RNASEH2C CTR9 PRDM10 NOLC1 WDR25 H2AC12 ZMYND8 TUBE1 IYD HECTD1 PIP5K1A C3orf38
TFB1M LSM10 ADRM1 WBP1 PPY CFD FAF2 NUP35 PARN SMARCA4 GSTT2B CPNE7 NUDT4 PRAMEF5 FOXD4L6 ARPC4 CPOX NELFCD ZBTB35 MTRF1L MINDY2 DDX6 OR8K1 ZNF253 POTEH
UBE2C DDX19A GTF2E2 GEMIN4 CAD STAT5A MRPS31 SMG7 CHGA TXNRD1 COXFA4 CTBP2 GOLGA8N SEC61B GAK INS MED21 EIF3L CCDC174 ZWINT PPP1CB UBE3D EXOC7 ZNF382 TBC1D3B
CYP2A13 SPTSSA BRCA1 DDX28 ATP6V1D RNF8 RPUSD3 C9orf78 MIMS2 NDUFS7 EED IREB2 SAMM50 RAB11A SEC62 SYT5 DOLPP1 SCAF1 CCDC9 DDX46 ZBTB17 ARHGEF7 PPIH TRMT61A ACHE
INTS14 IGSF3 DDN NDE1 ZNF629 CCDC51 GPR17 ZNF284 RNF168 MRPS34 C12orf56 RNF103 POGZ OTOP1 TAF3 AKR7A3 GATAD2A RSRC2 TUSC3 MRM3 NDC1 PYURF SGO1 PCDH1 DNAJC21
TUBA1A ARF1 COX18 NUMA1 GPATCH1 SLC25A45 MTRNR2L8 CEP68 BCAN ZNF687 OGFR FASTKD5 SUPT4H1 RCOR1 RBX1 FASTKD4 NASP GPAT2 TBC1D28 ARGFX PRUNE1 DOLK H2AC13 FERMT2 RSU1
SPATA31A7 DPH6 ATP5MG NBAS OST4 STRN NUBPL LIG3 NDUFAF7 CWC27 LIPT1 NPB COX4I1 NPM1 RBM4B STRIP1 MAP4K2 ZKSCAN5 TEDC1 MYCBP SRD5A3 HNRNPH3 NSMCE2 ITGB7 KLHL11
GADD45GIP1 TRIP13 CNOT2 CBX1 NME6 GRAMD1A NAA35 SLC39A10 TBC1D10A SYT2 TUBB3 TMEM170B KCNA10 SPDYE1 SLC25A10 DPY30 TBP KMT2A DLG1 MIS12 TNNT2 TSSK6 RB1CC1 GOLGA6L10 BIRC6
ORC4 CSDE1 PPAN-P2RY11 DERL2 USH1G HCRTR1 NDUFA6 SLC1A5 SLC16A5 NEMF CWF19L2 MYBL2 CEP97 OR5K2 OR7A17 ING3 ATMIN CLPS H2AC6 SSB PDPK1 COX19 EPOP YTHDF2 MCAT
RGPD2 TUFM USP19 SUGT1 BUD13 MATN3 INTS8 SPTLC1 NDUFB5 TM7SF2 ZFP36L1 TM2D1 TADA2A STON1-GTF2A1L GATC FH MRE11 AURKAIP1 ADAT3 HAX1 FCGR1BP SYVN1 TAF4 ZNF236 SPDYE2
YJEFN3 OLFML3 EFR3B COA5 INTS10 SSR2 APC GAR1 TOPORS NPIPA5 EGLN2 SAP130 NFATC2IP ARFRP1 EIF3J FOXRED1 GTF2H2 SURF1 MKNK1 ENO1 PRAMEF17 SMR3B USP7 SCAP UFC1
ELOA3BP DPM1 NPM3 H2BC3 RTTN CFAP20 KPNA6 UNC45A H2BC17 PPM1E RBFA SMARCD1 KIFC1 ZNF763 ALG6 MMACHC FBXO28 HAPLN2 DPM3 TSHB CSF2 KDF1 GPX2 VEZT NUFIP1
SPATA46 CHUK CA5A EIF5B FNBP4 CENPS SMAGP ATOH1 EGLN1 SCNM1 MTG1 RPL29 GEMIN7 PXN RTEL1 RASGRP2 UMPS LIN37 PAX8 PNRC2 TRA2B ELOC H3-3A ZDHHC17 ANTXRL
ESRRA HAO2 SRRM2 GET1 UBE2D3 CLDND1 ITGA3 ZRANB2 ZNF692 ZNF335 ARL4D ACOT12 PDZK1IP1 OR8D1 CIZ1 OR1E2 OR2T29 PBRM1 HSD17B12

Cells: EFO-27 (Ovary Adenocarcinoma Cell Line)
Setup: Timecourse, 21 Days
Phenotype: cell proliferation
